Organism: Homo sapiens
Source: Enrichr library LINCS L1000 Chem Pert
Set type: genes differentially expressed after treatment with a drug or compound
Resource: https://clue.io/

Up-regulated or higher (34):
- ABCC8 (ATP binding cassette subfamily C member 8)
- AKAP13 (A-kinase anchoring protein 13)
- ALDH3B1 (aldehyde dehydrogenase 3 family member B1)
- ANAPC5 (anaphase promoting complex subunit 5)
- AURKA (aurora kinase A)
- CACNA1G (calcium voltage-gated channel subunit alpha1 G)
- CACTIN (cactin, spliceosome C complex subunit)
- CD47 (CD47 molecule)
- CDV3 (CDV3 homolog)
- CMPK1 (cytidine/uridine monophosphate kinase 1)
- CPNE3 (copine 3)
- CREB1 (cAMP responsive element binding protein 1)
- CTRB2 (chymotrypsinogen B2)
- DLGAP1 (DLG associated protein 1)
- DUT (deoxyuridine triphosphatase)
- DYNC1LI2 (dynein cytoplasmic 1 light intermediate chain 2)
- EIF1AX (eukaryotic translation initiation factor 1A X-linked)
- ELSPBP1 (epididymal sperm binding protein 1)
- GAPDH (glyceraldehyde-3-phosphate dehydrogenase)
- GLO1 (glyoxalase I)
- GNAI2 (G protein subunit alpha i2)
- GPATCH8 (G-patch domain containing 8)
- HERC6 (HECT and RLD domain containing E3 ubiquitin protein ligase family member 6)
- HIF1A (hypoxia inducible factor 1 subunit alpha)
- KLF9 (KLF transcription factor 9)
- NR0B1 (nuclear receptor subfamily 0 group B member 1)
- PLCB3 (phospholipase C beta 3)
- PLXND1 (plexin D1)
- PSME1 (proteasome activator subunit 1)
- PTPN6 (protein tyrosine phosphatase non-receptor type 6)
- SMAD3 (SMAD family member 3)
- SPATA6 (spermatogenesis associated 6)
- ST6GALNAC2 (ST6 N-acetylgalactosaminide alpha-2,6-sialyltransferase 2)
- THAP11 (THAP domain containing 11)

Down-regulated or lower (38):
- ABL1 (ABL proto-oncogene 1, non-receptor tyrosine kinase)
- ALOX5AP (arachidonate 5-lipoxygenase activating protein)
- ARHGAP33 (Rho GTPase activating protein 33)
- ASPH (aspartate beta-hydroxylase)
- ASS1 (argininosuccinate synthase 1)
- AVEN (apoptosis and caspase activation inhibitor)
- BDH2 (3-hydroxybutyrate dehydrogenase 2)
- BNIP3 (BCL2 interacting protein 3)
- C1orf56 (chromosome 1 open reading frame 56)
- CACNA1I (calcium voltage-gated channel subunit alpha1 I)
- CASP2 (caspase 2)
- CD55 (CD55 molecule (Cromer blood group))
- COCH (cochlin)
- CSTF1 (cleavage stimulation factor subunit 1)
- DDX19A (DEAD-box helicase 19A)
- GNG5 (G protein subunit gamma 5)
- HBB (hemoglobin subunit beta)
- HTR3A (5-hydroxytryptamine receptor 3A)
- IGFBP1 (insulin like growth factor binding protein 1)
- IL12A (interleukin 12A)
- IQSEC3 (IQ motif and Sec7 domain ArfGEF 3)
- ITGA5 (integrin subunit alpha 5)
- KIF17 (kinesin family member 17)
- METRN (meteorin, glial cell differentiation regulator)
- MOG (myelin oligodendrocyte glycoprotein)
- NOX1 (NADPH oxidase 1)
- NPEPL1 (aminopeptidase like 1)
- PIGF (phosphatidylinositol glycan anchor biosynthesis class F)
- PKLR (pyruvate kinase L/R)
- PLA2G4A (phospholipase A2 group IVA)
- REEP4 (receptor accessory protein 4)
- RPA1 (replication protein A1)
- RPL18 (ribosomal protein L18)
- SPINK2 (serine peptidase inhibitor Kazal type 2)
- STX4 (syntaxin 4)
- TBC1D16 (TBC1 domain family member 16)
- TCF3 (transcription factor 3)
- XK (X-linked Kx blood group antigen, Kell and VPS13A binding protein)

Gene list: CPC012 PHH 24H-BRD-K02223034-10.0
